Silenced gene: TRAK1
Species: Homo sapiens
Database: CM4AI KOLF21J CRISPRi Gene Perturbation Atlas, Harmonizome

Up-regulated genes (247):
ABCG8, ABHD5, ACKR2, ACOT9, ACRBP, ADAMTS18, ADARB1, ADH1C, AKR1B15, AKR1C8, ALOX15B, ANAPC16, ANKRD40CL, ANKS4B, ANXA8, AOC1, APH1B, ASCC1, ASIC4, ASIC5, B3GALT6, B3GNT9, BARHL1, BATF, BCL2L10,
BEAN1, BMF, BPI, BRDT, BTN1A1, BTNL8, BTNL9, C19orf18, C22orf23, C5AR2, C6orf58, CAGE1, CALHM1, CALML5, CAPN14, CARD6, CASP4, CASQ2, CBX8, CCDC183, CD19, CD226, CD300A, CD3E, CD69,
CDC14A, CEBPA, CENPN, CFAP99, CHML, CLDN34, CLEC7A, CMTM2, CNTFR, COL7A1, COX6A2, CPSF2, CRIP2, CRISPLD2, CSRP3, CSTL1, CTXN2, CYCS, CYP2A6, CYP2E1, DHH, DLX3, DMBX1, DMTN, DNASE1L3,
DQX1, DRC5, DYDC1, EBI3, EHF, EID2, ENTHD1, ENTPD4, ERG, FAM107A, FAM167A, FERMT2, FGD2, FGF10, FNDC9, FPR2, FREM2, FRK, GDF6, GH2, GJA5, GNRHR, GOLGA6A, GRAMD1C, GTSF1,
H2AC1, H3C13, HEATR5A, HLA-DPA1, HNF1B, HPGDS, IL18R1, IL21R, INCA1, IP6K3, ITGBL1, KBTBD12, KCNH4, KCNN4, KCNS1, KRT3, KRT86, KRTAP10-4, LAMB3, LAMP5, LCMT2, LIPN, LMOD2, LRRC19, LSP1,
LY6G6C, LY6K, LY6L, MAGEA6, MARCOL, MBOAT4, MCM6, MED14, MED25, MLC1, MRC1, MROH5, MTNR1B, NCK1, NEIL1, NEU4, NEUROD2, NKPD1, NME9, NOG, NOTO, NPIPB9, OIT3, OLIG3, OOSP1,
OPA3, OR14A2, OR1C1, OR52P1, OR5A1, OSGIN1, P2RY2, PABPC1L2B, PEMT, PGBDF, PGK1, PKP1, PLA2G2C, PLA2G5, PLGLB2, PNLDC1, POLD1, PPEF2, PRB1, PRG2, PRODH2, PSMA2, PTPN22, RAB30, RAB33A,
RAB7B, RAD23A, RAET1E, RALGAPA2, REEP6, RFPL2, RHAG, RIPOR1, ROBO4, RSRC1, RTN1, RUFY4, SASS6, SBK3, SBNO1, SCPPPQ1, SCRT1, SEMA5B, SHISA7, SHISA8, SIX3, SLC22A25, SLC22A9, SLC23A2, SLC26A3,
SLC38A4, SLC46A3, SLC9A3, SLC9A9, SLFN13, SLX1A, SPACA1, SPATA31C1, SPEF1, SPINK4, SPMAP2, SPMIP11, SPRR2D, SRCAP, SRPK2, STARD5, TAS2R30, TDO2, TLDC2, TMEM151A, TMEM217, TMEM235, TMIGD3, TMPRSS13, TNFRSF14,
TNFSF15, TNS4, TOR1AIP1, TRAF7, TREX2, UACA, ULBP1, USP19, UXT, VIT, VMO1, VWC2L, WAC, WEE2, WNT16, WNT9B, XPO4, ZMYND15, ZNF263, ZNF396, ZNF561, ZNF843
